# PAK4 knockdown 96h A549

Organism: Homo sapiens
Source: Enrichr library L1000 Kinase and GPCR Perturbations
Set type: genes differentially expressed after knockdown, knockout, mutation or overexpression of the named gene
Resource: https://clue.io/

Up-regulated or higher (300):
A4GNT, AAK1, ABCC9, ABCF2, ACTL6B, ADAM3A, ADCY1, ADCY10, ADCYAP1, ADGRB3, ADRA1A, AGK, AGTR2, AIPL1, AKAP6, ALKBH4, ANGEL2, ANKFY1, AP3B2, AQR, ASB4, ATP6V1G2, ATR, BAIAP2L2, BPESC1,
BSN, BTN2A1, BTN2A2, BTNL2, C2CD2L, CABP5, CACNA1C, CACNA1G, CACNG2, CADPS, CALCR, CCDC22, CCR8, CD28, CD4, CDK10, CDK13, CDK5R2, CEACAM21, CELF3, CEP250, CERNA1, CHD9, CHRNB3, CHST10,
CIITA, CLCN3, CLOCK, CLTC, CNOT4, CNTNAP1, COPG2IT1, CPLANE1, CPSF6, CSRNP3, CTAGE11P, CUL5, DCAF4, DCX, DGCR2, DLGAP2, DNAJC2, EDA2R, EDRF1, EEA1, EEF1G, EGOT, EML3, EPHA5, FAIM2,
FASLG, FBXL6, FBXO22, FBXO41, FCGR1A, FEM1B, FGF22, FMO6P, FOXD2, FOXO3, FRMD4B, FUS, FUT7, GAB1, GALNT11, GART, GATA3, GDF5, GHSR, GIPR, GNAO1, GNAT1, GNB5, GNGT1, GNL3LP1,
GNPTAB, GPR162, GPR25, GPR31, GPR45, GPR75, GRM5, GRM8, GSAP, GSC2, H2BC3, H3C1, H4C1, H4C2, H4C7, HABP4, HIC1, HOXB9, HS3ST3B1, HSPA12A, HTR1E, IFNA6, IL26, IL5RA, ILF3,
INPP5B, IQSEC2, ISG20L2, ITSN2, KANSL1L, KCNA10, KCNAB3, KCNC4, KCNH6, KCNV1, KDM2A, KIAA0408, KIDINS220, KIR2DL3, KLF3-AS1, KLHL22, KLHL28, KLRA1P, KPLCE, KRIT1, KRT37, KRTAP4-7, LGALS13, LILRP2, LINC01587,
LOC100130741, LOC157562, LOC257152, LOC441204, LRCH1, LUC7L2, MADD, MAGEC3, MAPK11, MBL1P, MED25, MGAT3, MLH3, MMP1, MMP26, MROH9, MTMR1, MTNR1A, MYT1L, N4BP2L2-IT2, NAA16, NALF1, NAV3, NEMF, NEUROD2,
NFKB2, NIN, NIPAL3, NOP14, NOX3, NPDC1, NTN3, NUDT7, OCM2, OPN1SW, OR10H2, OR1E1, OR1F2P, OR2H1, OR7A10, OSBPL7, PACC1, PAFAH1B1, PAPOLG, PARP1, PAX7, PCBD1, PDC, PDE6H, PEX1,
PHF20L1, PHF24, PHKG2, PIK3R4, PLA2R1, PLD1, PMS2P4, POP1, PPIA, PRDM2, PRP4K, PTGER1, PTH, PTPRN, RAB27A, RAB6B, RALGAPA1, RAP2B, RARB, RBBP6, RBM10, RBM26, RBM5, RGS6, RGS7,
RND2, RNF216, RNF6, RPL10, RPL35A, RPLP0, RPS4X, RRH, S1PR2, SCAMP3, SCN3B, SENP7, SERPINB10, SHC1, SIGLEC7, SIGLEC8, SIK2, SIRT4, SLC12A5, SLC13A1, SLC22A13, SLC24A2, SLC25A22, SLC25A4, SLC38A7,
SLC8A1, SLC9A3, SLTM, SMARCD2, SNAP91, SNX29, SORCS3, SPG7, SRF, SRSF7, SUPT7L, SV2B, SYN2, SYNJ1, TAF6L, TAP2, TBX2, TCHH, TEDAR, TLL2, TMEM120B, TMEM121, TMEM151B, TMLHE, TNFSF12,
TRAPPC10, TRMT1, TRPC7, TTC22, TUBB1, TUBGCP4, UBQLN2, UNC45A, UNC93A, URB1, URGCP, USH2A, USP34, USP49, USP53, VEZT, VPS13B, VPS13C, ZBTB7A, ZNF3, ZNF407, ZNF696, ZNF74, ZNF778, ZSCAN26

Down-regulated or lower (300):
A4GALT AAMP ABCB11 ABCB8 ABCD1 ABI2 ACOT9 ACSM1 ACTL7B ADAM20 ADRB1 AKAP4 ALX4 AMBP AMELX AMELY AMN ANGPT4 AR ARHGAP35 ART1 ASCL3 ATG10 ATG4B AVPR2
BAG3 BCKDHB BFSP2 BMP8A C22orf46P CACNA1B CACNA1S CCDC57 CCDC70 CCDC87 CCIN CCNK CDC25C CEBPB CES1P1 CFAP410 CGGBP1 CNGB1 COPB2 COPS7B COQ8B CRACDL CRYGC CSNK1A1 CST8
CTNNA1 CTRB2 CYCS CYLC1 CYP2A7P1 CYP2F1 DDAH2 DIPK2B DKFZP434A062 DLGAP4 DLX6 DMC1 DNAH3 DNAH6 DUX4L8 E2F4 EFR3B EIF3K EIF5 EMILIN2 ENTPD2 ERN2 FAM120C FAM182A FAM215A
FBXL8 FBXW10B FGF8 FKBP8 FLJ11292 FLJ13224 FOXP3 FSHR FSTL4 FUT5 GABRR2 GCM1 GEMIN7 GFER GID8 GLP1R GLP2R GLUD1 GLUD2 GPR135 GPR137 GPR27 GPR32 GPR4 GPR50
GSK3A GUCA1B GUCY1A2 H2AP HCG4 HCN2 HHIPL2 HMGXB3 HNF4A HOXD12 HPSE2 HRH3 HTR1D HUS1 IBA57 ICOSLG IL17A IL17RC INO80D INVS IQCK ITPK1 KCNC2 KCNQ3 KCNV2
KIAA1654 KIR3DX1 KLK15 KRT8 KRTAP5-9 LHX5 LMF2 LOC100507284 LOC100507619 LOC400084 LOC441601 LOC80054 LRRC3 LRRC75B LRRN2 LUZP2 MAML3 MAP7D3 MAPK4 MASP2 MATN1 MBD2 MED20 MED27 MED7
MKRN7P MMP16 MOS MRPS12 MTHFR MTMR14 MTNR1B MTOR MUC8 MYH14 MYL12A MYO15A MYO9B NDUFB7 NDUFS1 NECTIN1 NELFE NEURL1 NF1 NFKBIL1 NKX2-8 NKX3-1 NR6A1 NSD1 NUP188
NUP214 OGG1 OR10C1 OR52A1 OTUD7B PAK4 PAPPA2 PARG PCDHB11 PCDHGA1 PCDHGA3 PDE6A PDGFB PDIA2 PFKFB4 PHLDB1 PICK1 PIGV PIK3C3 PLAAT2 POLD4 PPP4R2 PRAMEF12 PRDM11 PROZ
PSG1 PSG3 PSG7 PSMD4 PTPN6 PYY QPCTL RBBP9 RBMS2 RCVRN RDH8 RECQL5 RHBG RHO RIBC2 RIMS1 RNF126P1 RNPS1 RPL23A RPL39 RPL41 RPS20 RPS23 RPS3A RPSA
RS1 RSPH6A S100A13 SAMD4B SCNN1G SDHB SEC14L4 SHH SHOX SIPA1L3 SIRT5 SIX6 SLC22A14 SLC28A2 SLC39A9 SLC5A5 SLC5A7 SLC66A3 SMARCC1 SMG7-AS1 SNAI1 SNTB2 SPAG11A SPAM1 SPEF1
SPPL2B SPTLC3 SSTR5 ST3GAL4 ST8SIA2 ST8SIA5 STAT1 SURF1 SYNGR4 TADA3 TAOK2 TBC1D1 TBC1D29P TBX6 TDRD1 TEX28 TMPRSS5 TP53I11 TPSG1 TRMT9B TTC9 TTLL5 TUB U2AF2 UBXN6
ULK4 VAC14 VAV2 VPS53 VRTN VWA7 WIZ WNT8B XYLB YIF1B ZCWPW1 ZNF142 ZNF205-AS1 ZNF208 ZNF236 ZNF444 ZNF460 ZNF484 ZNF613 ZNF614 ZNF76 ZNF821 ZNRF4 ZPR1 ZSCAN12
